CPC006 HCC15 6H-BRD-K56343971-10.0
Homo sapiens, Enrichr library LINCS L1000 Chem Pert

Set type: genes differentially expressed after treatment with a drug or compound
Resource: https://clue.io/

Up-regulated or higher (52):
ABHD6, ADH5, AMHR2, ANGEL2, ANK2, APOBEC3A, ARID5A, ASMT, ASRGL1, ATP1B1, ATP6V0E1, BAZ2A, BTBD7, C2CD5, C5, C6orf120, CA14, CBLL1, CCND2, CDH3, CLEC7A, CNOT7, COL8A2, CYP1A2, DRD2,
EEA1, EI24, EIF2B3, ELAC2, ENTREP3, FAM234B, GRID2, GRIK1, GYG2, HTR3A, IDE, IFNA2, IPPK, ITGA4, JUN, KCNJ13, KCNJ14, KLHL27, LOX, NPHP4, P4HA2, SOX11, STEAP1B, TAF1D, TCTA,
TRIM13, UBR5

Down-regulated or lower (38):
ABHD2, AHNAK, ANKRA2, APOA1, ARHGAP25, ASXL2, ATOX1, ATP2B2, BSPRY, BTC, C6orf62, CAPZA2, CD86, CD8A, CD8B, CDC40, CFLAR, DNAI2, DNASE1L1, DYNLL1, ESS2, H2AC11, HEBP1, HLF, HLTF,
HMOX1, HOXA11, IGFBP1, IGFBP2, KLHL21, KNOP1, MELK, PAPPA2, PDIA6, RAI14, RALGDS, RBMX, SUB1
